Organism: Homo sapiens
Source: Harmonizome dataset Tahoe Therapeutics Tahoe 100M Perturbation Atlas
Set type: drug perturbation
Association: gene-drug perturbation associations by differential expression of gene following drug perturbation
Measurement: gene expression by RNA-seq

Increased expression (100):
ELL2, FAM13A, ERRFI1, SERPINE1, PLOD2, HSP90B1, HSP90AB1, CXCL8, GBE1, TRIO, MYH9, PTMA, STC1, P4HA1, PGK1, UACA, JARID2, FNDC3B, ERO1A, NDRG1, SPAG9, NGLY1, HILPDA, HSPA5, ASPH,
KCNMA1, LDHA, UBA6, SLC2A3, ZNF292, ENO1, MAP4K4, RNMT, NAMPT, DDIT4, FLNB, NPM1, TAC4, MIMS1, HSP90AA1, KHDRBS3, USP3, PRELID2, TOP2A, ITGB1, RRM2, YWHAZ, NUP58, ATP13A3, PDIA3,
HPCAL1, APBB2, DTNA, HELZ, ADM, PKM, SEPTIN9, AMPD3, RBPJ, BNIP3L, SPTBN1, KDM3A, HOOK2, HSPA8, RNF24, PDE10A, SIPA1L3, CANX, PABPC1, ARRDC3, CD109, WDR45B, ANGPTL4, KMT2E, PDIA6,
NAP1L1, TEAD1, SHB, OGA, MYO1B, DOT1L, PSMD14, KLF7, UBR5, BHLHE40, COL6A2, UGCG, RAI1, CLEC1B, RUNX1, IRS2, HIVEP2, SLC6A6, FAM162A, INSIG2, BCAT1, RNF145, PDIA4, RLF, LIMS1

Decreased expression (100):
GAPDH HMGA2 EXT1 IGF2 EGR1 COL6A1 ACTG1 VIM TPT1 DCBLD2 CD44 BICD1 FN1 CLMP RAI14 ANKRD28 COL5A1 NAV1 COL1A1 OSMR SMURF2 ZBTB20 GNB1 RPL35A BPTF
RPS6 TENM2 PHLDA1 CAVIN1 EGFR RFX8 TIMP2 GLIS3 MAP4 SIPA1L1 TPM1 TMSB10 ENO2 CAPN2 RPS13 GOLGB1 KPNA4 MYO10 TBCA AGRN VPS13B ASAP1 ARHGAP22 ERGIC1 ERC1
CUX1 CCND1 RPLP1 CDH13 RPL38 PLEKHA5 TANC2 ANKHD1 PTPRG MT1E PALM2AKAP2 RPS24 RASSF8 ACTN4 AGO3 EXOC6B PCNX4 TCF12 EHBP1 PTPRK IGFBP3 RAB7A MRC2 RABGEF1 NALF1
EIF4G3 FOSB VCL ZFAND3 MARK4 POTEF TPM4 RAB31 ATP2B1 POLR2A ZBTB38 NSMCE2 NRP1 MED13 SEC31A HERC4 MBD5 MYL12A ABL2 FOXP1 MMP14 ARIH1 PMEPA1 FMN1 IL11

Gene set: Flumatinib (mesylate)_HOP62
Flumatinib (mesylate) perturbation in HOP62 cell line (Tahoe Therapeutics)
